Set: Divergence Homeobox Eutherian Mammals GSE80282 3
Species: Homo sapiens
Database: Enrichr library RNAseq Automatic GEO Signatures Human
Study: GSE80282
Set type: genes differentially expressed between conditions of a GEO RNA-seq study

Up-regulated or higher (250):
CLDN5, LSP1, CDKN1C, LCNL1, DPF1, DLL4, CADM4, ISYNA1, ACAN, CPNE6, NR4A1, DBNDD1, EFNA1, CBFA2T3, SSPOP, ATP1B2, IFI30, KIF1A, PLIN4, STAC2, NRTN, ELAVL3, SHE, PCDH1, DEPP1,
PLCG2, EPHA2, FOXJ1, CREB3L3, DOK7, PTH1R, TP73, PRKCZ, ASPG, PALM, RASD2, CACNA1G, SEMA3G, BRSK2, RP11-295K3.1, HBA2, HSPA2, B3GNT7, ADGRG1, CHRNA4, SCX, CEBPA, OSGIN1, SNCB, CBX4,
CPLX1, TNFAIP2, KLK6, TMC6, NOTUM, NDRG4, RAP1GAP, IL11, RRAD, TMEM151A, MKNK2, PSAPL1, WNT10A, MARCKSL1, PKP3, GIPR, TMC8, FIBCD1, PRRT4, EDN2, LMTK3, KCNH3, NRARP, MUC5B, NDUFB4P11,
TAMALIN, PALM3, CPZ, LHX6, GALNT9, ATP1A3, RP11-330H6.5, AGT, DLK1, HSPA6, RBPMS2, ADAM8, CHRM4, DUSP9, PDCD1, WNK2, MAFA, FGFR3, CILP2, MCAM, CCN3, SCUBE1, LAPTM5, AQP3, RAB3A,
PLK5, TNNT1, MYRF, HTRA3, RP5-850E9.3, CNN1, ARC, CXCL5, CACNA1H, PDE2A, LIMS2, GCGR, B4GALNT4, RBP4, GABRQ, DPRX, WNT7B, TM4SF1, RBM38, EPHB3, DOC2B, PLEKHG6, HSPA1B, SYNGR3, TPRN,
NACAD, CDKN1A, PPFIA3, TUBB4A, CXCL8, NR4A2, ESPN, KCNJ12, AIRE, LEUTX, RGS14, NGFR, C1QL4, CACNA2D2, ENTPD2, ADSS1, SLC6A3, CAMSAP3, ATP2B3, RASD1, NOL4L, NOVA2, MUC5AC, ADRA2C, GRM2,
VWA1, DPRXP4, DES, KCNH2, TUBB2B, APOA4, JPH3, SOX8, MISP, DHRS2, SIGIRR, CRIP1, BAIAP3, FOXA3, CCDC88B, CYGB, CABP7, L1CAM, MAL, NKD2, NXPH4, EFNA3, HBA1, SNAI1, BMP8B,
WNT11, SIK1, HSPB8, ZNF467, PGF, AC010970.2, NYAP1, JAG2, EEF1A2, TNNI3, NDRG2, SLC17A7, OPRL1, RIPK4, PLPP2, GATA5, WNT9A, MAPK8IP1, CXCL2, ADAMTSL2, IFITM10, RASGEF1A, SMIM24, NEFM, DUSP2,
CKB, PDGFB, RGS2, IP6K3, SLC7A10, CBX8, CACNA1B, HSPA1A, EFHD1, TUBA4A, DUSP1, GDPD5, KRT80, KCNQ2, PEAR1, ICOSLG, EFNA2, LRRC4B, SPINT1, GPR162, PDGFA, CH507-42P11.8, DNAJB1, SOX18, DNAJA4,
MUC2, PKP1, PLCH2, BRSK1, IGF2, LGI3, CHST1, LFNG, GALR2, DLX3, HAP1, PRSS8, S100P, C3, RFLNA, KRT17, ACHE, TNFSF9, KRT75, CNTFR, FLT4, SLC29A4, DMKN, SLC30A3, CACNA1I

Down-regulated or lower (250):
LTA, H2BC8, SRRM5, ZNF627, CCDC150P1, ZSCAN12, SLC9A8, FSBP, BIRC3, KANSL1L, HDAC9, ZBTB6, ABCC2, STIMATE-MUSTN1, FNDC7, DRC3, ACTN2, RP11-168A11.4, PLXNC1, CITED2, IQUB, NUTM2B, USP41P, ZNF551, MIER1,
EGR2, FAM184B, CTH, OTUD3, LRRC39, RP11-274B21.12, ZNF44, RUNX1, ESRRB, MYH16, GRIK5, RAB17, TES, TNFRSF10D, TUFT1, RELN, PTAFR, CDKL3, RIOK3, HOXB9, ZNF655, LDLRAD2, PTX3, LY6K, RPS20P22,
PMAIP1, ARHGAP29, HMGB2, SLC8A2, INTS2, CYP1B1, FLT3, SLU7, SLC6A13, TJP2, IKBKGP1, ZNF442, NPIPB4, IGSF11, ABL2, ZNF425, CFAP57, CD79A, EPAS1, PCF11, WDR73, UNC79, CFAP53, PPP1R3C, SH2D5,
CRYM, NPIPB6, ZNF211, LURAP1L, CWC25, TTC33, OGT, FRS2, KLF10, KLF15, RP11-529K1.3, LRRN3, H4C8, AK9, DOK3, LDHAL6A, ZC3HAV1, BACH1, TRIB3, IFRD1, GOLGA8M, BMS1P4, CENPL, AL135787.1, RBBP6,
FILIP1L, ARRDC3, CXCL11, GPCPD1, DEPDC7, SLFNL1, OGA, LSMEM1, H4C5, PPP1R15B, CFAP65, TINCR, IL12RB2, GJC1, CLK1, COL15A1, ZNF514, C1orf162, B3GNT2, SLC44A2, ZNF140, PLA2G4C, AGAP6, CCNT2, ETS1,
TP53BP2, MASP2, RP11-762H8.2, PATL2, HLA-V, IFIT2, ZKSCAN8P1, KCNT2, TG, ZNF134, MYEF2, MAP4K3, HYDIN, CALM2P2, ZNF776, RGPD5, FAM209A, RBM39, FZD1, DCP1A, NPIPB3, STC2, GET4, ATOSA, SPP2,
KHDC4, ZNF433, PPP4R4, MASP1, TIPARP, SPON1, FLCN, COL14A1, FHIP2A, ITGA2B, IRAK2, CD69, ARID4B, IKZF5, CPEB3, FGF2, PTGES, SMURF1, BACH2, AC004980.7, CCNL1, RNF150, GALNT15, ANKRD33B, ABCC9,
AP3B2, ZNF23, H3C6, CCDC62, SMIM11, GUCY2C, GTF2IP12, SPDYA, BCLAF3, RP3-403A15.5, CECR2, DNAI4, SLC26A4, SERPINE2, RAB39B, ZFP42, GORAB, CHD2, COL3A1, ZNF621, NR3C1, ATF3, ZBTB5, PTGS2, RRN3P1,
SNX16, BAZ2B, TSC22D2, TSSK3, ZNF763, CEMIP, PLEKHF2, PKD1L3, RORA, MOBP, ARRDC4, MYO5B, SCAND3, ALPK2, MYBL2, CPEB4, CEP95, PTBP2, ZNF572, RYBP, SUZ12P1, DYNAP, TLK2, C1orf116, NPIPB9,
IL1A, KDM6A, IFT56, SCG2, RSRC2, SKIL, NFKB1, KLF4, MINAR1, ZNF789, ARHGEF33, LIG4, FUBP1, ZNF596, RP11-15J10.1, RFPL3S, ADAM12, CREB5, DHDH, AHR, AL109923.1, ZNF844, ZNF431, ZNF441, MAP4K5
